rosiglitazone mus musculus gpl1261 gse11343 chdir
Mus musculus, Enrichr library Drug Perturbations from GEO 2014

Study: GSE11343
Set type: genes differentially expressed after treatment with a drug or compound
Resource: http://www.ncbi.nlm.nih.gov/geo/

Up-regulated or higher (185):
Man1a, Ndrg1, Ccn3, Lyz2, Sema3c, Il33, Abca8a, Rcn3, Ngp, Axl, Nr3c1, Cd163, Anxa1, Cops9, Clic6, Procr, Frmd4a, Ostc, Entpd2, Pdzrn3, Ldlrad3, Morf4l1, Col5a2, S100a11, Slc12a2,
C1s1, Cald1, Tm4sf1, Klhdc2, Igfbp5, Lamc1, Col3a1, Ptch1, Secisbp2l, Ccl21b, Cxcl13, Clcn5, Txnip, Ctsb, Nfkbia, C1qb, Spry2, Cfap298, Pim3, Usp7, Atf5, Ppib, Lum, Fzd2, Myadm,
Bcl2l2, Rn18s, Nefl, Fads2, Ramp2, Pros1, Dock9, C3, Efhd1, Sat1, Cp, Ly6c1, Fxyd6, Dync1li2, Thbs4, Dcaf12, Leprot, Nsa2, Angptl7, Lyz1, Gpc3, Bpgm, Ptgds, Rpl13a, Ppp1r12a,
Lgi4, Fkbp7, Wfdc17, Kctd10, Cldn1, Mapk9, Gpx3, Mtmr11, Rnase4, Nap1l1, Emp3, Ifitm3, Sdcbp, Slc6a6, Nop53, Ptma, Npm1, Kank2, Cd34, Srp54c, F13a1, Ly6a, Cpxm2, Egr2, Col1a1,
Tpm2, Tmsb10, Col1a2, Smad4, Ackr3, Serpinh1, Ccl2, Gsn, Atp8b1, Ifi202b, Hnrnpab, C4b, Cxcl12, Eeig2, Ecm1, Rps13-ps5, Retnla, Vcan, Marcks, Malat1, Crispld2, Casq2, Smoc2, Pcolce, Slc44a1,
Gm20014, Folr2, Ddit4, Ly6e, Pura, LOC100504834, Hnrnpa1, Tmem176a, Rps8, Sfrp5, Itsn1, Hnrnpa3, Mcpt2, Ywhaz, Clic1, Pdia3, Hnrnph1, Vim, Abca9, Arpc1b, Antxr1, Camp, Kcnj13, Smarcd2, Fbn1,
Gas6, Nid1, Ccl6, Ccdc47, Ccl9, Mapk14, Tcn2, Luc7l3, Dvl1, Phf2, Dcn, Hexa, Mmp2, Fth1, Thbs1, Tgfbr2, S100a8, Scara5, Fscn1, Nfatc1, Cntd1, Gadd45a, Ccl11, Ank, Col15a1,
Sfrp2, Ogn, Serpinf1, Dpp4, Fn1, Lcn2, Nedd4, Ndufa9, Sdc2, Pkd2

Down-regulated or lower (347):
1110059G02Rik, Acads, Acat1, Aco2, Acot7, Acp5, Acsl1, Acss2, Acta1, Adam22, Adig, Adipoq, Adissp, Adrm1, Aebp1, Agpat2, Ahi1, Akr1b1, Alad, Alcam, Aldoa, Aldoc, Amy1, Ank3, Ap2a2,
Aplp1, Apoc1, Aqp1, Arhgap39, Atp1a1, Atp1b1, Atp2a1, Atp2a2, Atp2b1, Atp5f1a, Atp5f1c, Atp5mc2, Atp5me, Atp5mj, Atp6v0c, Atp6v1e1, Basp1, BC002163, Bcl11b, Bnip3, Ca3, Camk2b, Ccl19, Cct3, Cd24a,
Cdo1, Cds2, Cebpa, Celf4, Ces1d, Cfap410, Cfd, Chchd6, Chgb, Chpt1, Chst1, Cidec, Cisd1, Clu, Cmbl, Cox4i1, Cox5b, Cox6b1, Cox7a2, Cox8a, Cox8b, Coxfa4, Cplx2, Cs, Ctnnd2,
Ctxn1, Cyp2e1, Dbi, Dclk1, Ddn, Dgkz, Dip2b, Dlg2, Dner, Ecrg4, Eif3f, Elob, Emp2, Enc1, Eno2, Epas1, Erc1, Fam107a, Fasn, Fdft1, Fmod, Foxp1, Fxyd2, Rufy3, G0s2,
Gabarapl1, Gabbr1, Gapdh, Gfap, Gh, Ghr, Glb1l2, Gm10335, Gm17669, GM19747, Gm3579, Gm867, Gnas, Gng3, Gpat3, Gpd1, Gpi1, Gpm6a, Gpt2, Grcc10, Grpel1, Gstz1, H2-D1, H2-DMb2, H2-L,
H2ac19, Hacd3, Hadh, Higd1a, Higd2a, Hint2, Hmgcs1, Hpcal4, Hspe1, Idh3b, Ifi27l2a, Igf2, Igfbp2, Igh-VJ558, Ighm, Igkj1, Igkv6-23, Igkv8-30, Inmt, Insig1, Ints6, Iscu, Itih5, Jakmip1, Kcnd3,
Kif5a, Klf7, Lamtor1, Ldha, Limd2, Lmo3, LOC100503055, LOC544903, LOC547349, Lpgat1, Lpl, Lxn, Man1c1, Map1lc3a, Mapk10, Mb, Mdh1, Mgll, Mgp, Mgst3, Mical3, Mif, Mknk2, Mlc1, Mmd,
Mogat1, Mpc1, Mrap2, Mrpl51, Mrps28, Mrps6, Mt1, Mt2, Mtmr11, Mtmr2, Myh1, Myh2, Mylpf, Myt1, Nap1l4, Nap1l5, Ncam1, Ncdn, Ncoa3, Ndufa12, Ndufa13, Ndufa3, Ndufa8, Ndufb11, Ndufb3,
Ndufb7, Ndufb8, Ndufb9, Ndufs4, Ndufs6, Ndufs7, Ndufs8, Ndufv3, Nherf1, Nmb, Nnat, Nrg4, Nrsn1, Nsg2, Id3, Orm1, Pck1, Pcmt1, Pdlim7, Pdxp, Pgd, Plaat3, Plcg1, Plin4, Plpp2,
Pmp2, Rbp7, Pon1, Ppm1l, Ppp1r9a, Ppp2r1a, Ppp2r5a, Ppp3ca, Prdx6, Prkaca, Prkar1b, Prkcb, Prpf6, Prph, Prr15, Prune2, Prxl2b, Psmb3, Ptprb, Ptprd, Pygb, Rab6b, Rasgrp1, Rbm3, Reep5,
Retn, Rgcc, Rnf187, Snurf, Rpa1, Rph3a, Rpl23a, Rpl27, Rpl29, Rpl36al, Rpl37a, Rpl38, Rpl41, Rplp2, Rps16-ps2, Rtn1, Rtraf, Cd36, Scd1, Scn11a, Scyl1, Sdc1, Sdha, Sdhb, Sephs2,
Sez6l2, Sfxn5, Slc1a2, Slc25a20, Slc35e3, Slc38a1, Slc6a20a, Slc6a9, Snap25, Snap47, Sncg, Snrpd3, Snrpn, Sod1, Sod2, Sphkap, Sptan1, Srebf1, Ss18l2, Stab2, Stk11, Stmn3, Surf1, Syn1, Syn2,
Syp, Syt11, Tac1, Taldo1, Tcp1, Tecr, Thbd, Thrsp, Timp4, Tkt, Tmeff1, Tmem120a, Tmem130, Tmem223, Tmsb10, Tnnc2, Tnni2, Tnnt3, Tomm34, Tomm7, Tppp3, Trank1, Trarg1, Tspan7, Ttc3,
Ttr, Ttyh1, Tuba4a, Tubb3, Uba52, Uqcr10, Uqcrc2, Uqcrfs1, Uqcrq, Usp6nl, Utp11, Vamp3, Vat1l, Vdac1, Vsnl1, Vtn, Vwf, Wdr7, Ywhab, Ywhah, Znhit1, Zwint
